Organism: Homo sapiens
Source: Harmonizome dataset Carcinogenome Chemical Perturbation Carcinogenicity Signatures
Set type: small molecule perturbation
Association: gene-small molecule perturbation associations by differential expression of gene following small molecule perturbation
Measurement: gene expression by L1000 assay

Increased expression (1000):
WIF1 DYRK3 CXCL2 E2F2 CCDC92 FOXO4 UBQLN2 CAB39L TIMP2 COL11A1 MAMLD1 USB1 ARID5B NEO1 SCRN1 NHLH1 G6PC2 TASL GHR PRKACG ATF3 PHKG2 CCDC71 LIN37 H2AC7
PIK3IP1 GRM3 ZNF415 NFKBIE SESN1 KIAA1614 ZNF180 ZNF222 CRX RNF25 TESK2 VSX1 FOXH1 ZNF197 RPA4 FOS CCL3L3 VAMP1 MTMR10 H2BC21 AGRP ZNF235 WRNIP1 ADAM30 PLA2G15
ARSA CPLX3 PMAIP1 TRIM21 DHX58 RFPL3 CHRFAM7A ZBP1 RLN2 VAV1 ACVR2B PIP5K1C KRT32 GPATCH2L MMP27 ZBTB39 CETN1 ZNF34 GTF2B MCOLN1 FGFR4 GATA2 ZNF613 MOBP STIMATE
KDM5A TXLNA TRIM13 RGSL1 MBD1 NOSIP TULP2 NGRN RRH KCND1 ZNF350 PKDREJ TAS2R4 COQ8B POLI SIGLEC6 SEMA7A ZKSCAN3 TAAR2 SLC9A3 SLC6A7 RFPL2 PAOX YIPF1 AIPL1
PMFBP1 CCDC9 KLHL21 EFCC1 DCAF4 C2CD2L CDKN1B GARRE1 CHRNA10 ANO2 C2CD2 ZBTB3 LRCH1 FSCN3 PGPEP1 GNAT1 ZNF500 IRF9 KRTAP5-3 TEX14 CRYBB1 NMBR KCNJ5 RNF122 DNAH17
OPN1MW3 GRK1 CYP11B2 MMP23B TNFAIP8L2-SCNM1 TFIP11 PTGIR PAX8 AP1G1 ADGRG3 CRYBA4 STK10 HSF4 PCDHB1 SLC6A5 CELA2B RCBTB2 VTCN1 PLA2G7 ZNF154 GRM6 RSAD2 PLSCR2 SAMD9 TRIM62
APOL5 SSTR1 OR10H3 GPR63 FOXJ2 NTNG2 SLC66A3 LHB SCGB2A2 CNTN2 AOC2 NPAP1 GABARAPL1 NTN3 CHRNE SPAM1 TDRKH GPATCH3 CATSPER2 SPTBN5 TLL2 C6orf89 APBB3 ADAM11 ESS2
CSRNP2 ZPBP KCNAB3 NPFFR1 ZNF45 TMPRSS5 FRK TRNAU1AP RTP4 ZNF79 GABRR2 SEC14L5 MAGEA8 MTCH1 IFNW1 KISS1 TRIM45 CLBA1 ALX3 CIAO3 PYHIN1 FGF22 ATG10 LIN7B PDK2
CTRL MEPE KCNJ4 ERBB4 APOBR EGF KLK1 PHAF1 QPCTL OPRD1 RASA4B BEST2 MIMS2 TERT THRB BARX1 MOGAT3 EVC RSPH6A OR3A3 PRAMEF13 CNPY4 OPRK1 PGK2 PCDHA10
LYZL6 TCEANC2 TREML2 TBC1D17 SSTR3 KCNJ9 SLC1A6 ARMCX5-GPRASP2 NR5A1 DNAI4 OR7C2 IRF1 DAPP1 TBPL1 GHSR EPB41L5 TAS2R3 PLA2G6 ADAT1 CALCOCO1 ZNF446 AJAP1 TOB1 CYP26A1 GPR50
HTR1E CCL7 SCN4A RASAL1 SYNGR4 ZNF224 ZNF345 APLP1 TRHR GOLGA6B NXPH3 TAF1C KCNJ14 ZFR2 USP27X GPR132 PHF1 ARPIN-AP3S2 IFIT3 SCN9A H2AC6 NYX SPIN2A SGSM2 ARHGAP33
HTR1A NEUROG3 TMEM143 CAPN9 SIGLEC5 GP9 ESR2 OR1F1 PPP2R5B GRK3 RNASE12 LRIG2 H2AB2 REC8 GJC2 MPP2 FN3K CRLF2 RIPK1 CHRM5 NIPAL3 GPR25 CABP5 TIMM50 GPR21
DNASE1L2 TEX11 EVX1 IL1RAPL2 BEGAIN NOPCHAP1 STEEP1 HAPLN2 TCP11 PDE1B EXO5 CADM1 IL23A SEC14L4 TTC39A TUFT1 SLC38A7 DBF4B KLK2 RDH16 CYTH4 S1PR2 NAGLU ZNF506 INHBC
DNAH2 TRIM49D2 ZNF549 TSNAXIP1 DIPK2B VWA5A CATSPERH FAABTP THBS3 BTNL2 CXCL3 BRS3 CIDEA CCDC87 PIK3R5 SEC31B H2BC11 MOCS1 PARP11 IL1B PDIA2 DZANK1 PPIL6 SLC24A4 PODNL1
H2BC3 ZNF654 MOG TCP10L MUC3B ADAM20 OAZ3 SLC9A2 LIPF OR3A1 TBX21 B3GALT4 GABRQ OR12D3 SLC30A4 GCC1 ZNF221 PRH1-TAS2R14 CEMIP2 TAS2R1 ZNF688 NCF2 ZNF35 P2RY4 EFR3B
POU4F2 HUNK VPS16 TMEM223 DUSP14 GPR3 MPPED1 GRAP2 ICAM5 DYNC1LI2 SARM1 ZNF8 PSMB10 ZNF589 LHX3 H2BC14 SLC28A3 VPS50 ENPP4 LFNG ZNF227 FGF16 RASGRP3 ZNF257 OR7A5
GRK4 PGM5 TACR2 BRME1 NEUROD2 ANKRD55 RUSC2 CIBAR1 LINC02210-CRHR1 SLC15A3 SAP25 MSX2 STARD5 DGKI ETV3 CBLIF PSKH1 USP29 KIF17 SIRT4 UBE2L6 OR7A17 SPI1 KRT83 CTAGE1
TTBK2 HTR6 CHKB IL25 PRSS23 FBXL8 TDRD12 VWA7 ARMCX4 TAS2R16 PNLIPRP1 ETV2 PPP1R16B ZNF701 TAS2R8 GSG1 ANKRD37 A4GNT APOL6 TRAPPC6A APBB1 ZNF571 AIRE TNFSF9 HEATR6
DKK3 PAX1 CRYGA GRPR MS4A2 NXF3 SOX2 BPY2B FKBP6 SLC4A8 DAGLA PLEK H2BC6 MYL9 LUZP4 MSI1 SLC4A5 ACSBG2 CASP9 PSORS1C1 ZNF529 DCAF13 JCAD ABHD4 PDZD7
IFIH1 GALR3 RBM41 PPP1R2C HHLA1 AIFM2 CD101 POM121 MAPK8 TEC TERF2IP CHRM2 RAD52 HMGXB3 NR6A1 LONRF3 DRD1 PPP1R9A FBXO41 HCAR3 ZNF14 GAN TRIM23 HEYL PACC1
PCDHA9 CCDC40 UPK1A NRL TRIM46 MAPKBP1 OTUB2 RDH8 SLC2A14 LOC124906280 SEPTIN4 ZFPM2 ATPAF2 SYNPO2 SERTAD3 XCR1 PPIAL4H VENTX MICB MROH7 MGAM2 PLAAT2 AKAP3 ADAM2 TTPA
OAS2 BTG4 OR7E24 CAPN11 PTGS2 FRMPD1 OR1D2 CD300C EXOC6B CD80 ANGPTL2 FICD CNNM4 OR7C1 CATSPERB TAS2R13 PLEKHO2 CD86 CDIP1 CCNA1 WNT3 SMG8 MAPK10 GNAT2 PEX11A
CHST5 RANBP10 IAPP CLCN1 KATNIP NPRL2 C5AR2 ZNF225 IFIT2 MED9 PRDM9 CHST4 TRPV5 OXCT2 TIGD6 MARCHF2 SLC19A3 PRAMEF12 PAX4 FAM13B NAP1L2 PTPN7 EML3 LMAN1L DYRK1B
OR10J1 CMKLR1 IGFBP3 OR2W1 SLC7A10 OR2H2 GALNS ZNF471 CACNA1C ZBTB44 TAS2R7 MX1 TWIST1 TRAPPC14 MYNN OR2S2 SLCO3A1 ARHGAP25 FFAR3 MS4A5 FNDC8 KCNA1 KCNE2 ZNF682 SHCBP1L
NUAK1 PAFAH2 GIPR ZIC4 CXXC4 EBLN2 FLNC ADCYAP1R1 OR2C1 ZKSCAN5 TNF SLC8A2 INSRR TRIM49B ODAD2 CDH20 TBX6 BTN2A1 GBX1 PCDHGB5 TRAFD1 CD83 CCRL2 PICK1 KRT35
FCHO1 TEX15 KIF24 MYH15 KLC3 WNT11 CPA2 PITX3 ZNF507 ISG15 DMWD TMEM8B OR7A10 PCDHGA11 GRIA4 MAG CYLD OPN1SW GJA9 ZNF548 EMC10 ABCA1 LOC128966586 TM7SF2 ADAMTS6
ZNF813 TBL1Y SLC2A4 FAM204A SLC49A3 IQSEC2 KCNIP2 RIPPLY3 FGR NRDE2 OR11A1 CFAP69 SLC35F5 KCTD2 PACS1 BTG2 FGF1 NACAD CCDC134 ETV7 HINFP NAXD GDAP2 PTPN21 KCNJ2
PRSS50 CBL UBQLN3 ERO1B CUEDC1 AP4E1 MAGEB3 HEXA H2AC11 NDST3 CACNG2 FDXR PIK3C3 FGD2 CCL4 NR5A2 SMIM41 TLR1 HHAT CNKSR2 CD22 KCNB1 INPP5K CHRNG ARID3B
GPR15 ACTL7B RBM22 PRKCE FMNL1 ARL4C MAGEL2 MYO3A C5 ALAS1 HSPA2 PPP1R13B GPER1 CBX7 ZC2HC1A ZNF208 NSD3 PTK2B FAM131A OR2H1 GJB4 ENTHD1 GPRIN2 AGL IFFO1
TRIM11 ALPK3 PRKCG ZNF749 KIF26B SCNN1D GRIN2B PPIP5K1 HAND2 ZNF362 CD247 EPHB1 ASIC3 GHRH ADAM21 GPR31 SLC1A7 DNASE2B SOX3 E4F1 SLC18A3 BCO1 SYN1 PLD3 HOXC5
SCN11A RAVER2 CSAD GJD2 UPK3A NECAB2 ACTL8 CARD14 PI4KB ZIM2 KPLCE CTAG2 CLN8 REG1A GTPBP10 STXBP5L RFX3 KCNAB1 GPRC5D FAM153A HLX SLC30A3 CPA4 SNN TRPC3
ZCCHC2 FSCN2 S1PR5 OR1E1 ZNF440 CCDC121 ZNF668 ZNG1A FSHR SLC44A1 MMP19 CD177 OR2J3 GLI1 ACR IZUMO4 S100G PLA2G1B MYOZ3 HOXA3 SETD6 CLDN6 BRF1 JPH3 ZNF423
CRELD2 ZNF343 RNF17 HNF4G DOC2B CA4 MXI1 OR5I1 CELF3 ZNF3 SPOCK3 SCN2B FSTL4 GRIN2A GEMIN8 NAXE TNFRSF10D PNRC2 CCDC144A TRPM2 GLRA1 CHRNA3 FBXO24 WHR1 CAMK2A
GPR12 AGPAT4 AGTR2 MAGEC3 EZH1 LRP10 RBPJL CENPT CYSLTR1 CCDC82 FAM90A1 FETUB CRYBG3 ZNF302 HSFX2 CACNG3 GPR176 AICDA PDE4A PRDM11 LIN28A NME8 OASL SPACA1 IMPG1
MKRN3 HRH4 KLHL1 DRD5 GABARAPL2 ITGB3 RNF103 MAPK11 MC3R CDADC1 IL36R ABHD6 SYP GPR75 NINJ2 PLA2G4C SYN3 LOC107985101 RLN1 AQP8 IRGC H2AC19 SLC2A11 RECK HOXB8
CCDC57 UPK2 ZNF331 RBM48 KIR2DL4 PHC3 THSD1 CALCR DCAF1 WNT5B ABCD2 ZNF821 ANKRA2 ELL3 TEP1 TEK ARL4D AKAP4 ADAMTS12 ABL2 KCNJ10 SLC6A13 CCR1 SIK2 SYN2
ZFYVE26 KIAA0319 JAK3 CCDC33 OMD CNNM2 FOXN1 IL20RA TMC7 CCT8L2 RPAP2 NPHP1 TTC22 STON1-GTF2A1L PPP1R14D ATP6V0D1 UNC13A ADO KIR3DL3 NUP62CL KLK14 IL1RAPL1 IL24 GLP2R ALG12
PDHA2 CYLC2 CEBPE ABCC5 KRT38 COLEC12 EGFL6 ZXDA NEU2 SNTA1 TRIM66 TPPP FARP2 UBE2Q1 MS4A12 OGFOD2 ARHGEF2 PEX5L TLR7 SLC9A5 MAST3 TNN CHRNB3 EMX1 LALBA
MAP6D1 MROH9 OR1G1 PFKFB2 ADAM18 HTR3B CELA3B ELK4 VASH1 REG1B TIGAR GPR32 ZNF85 KLHL35 OPLAH PHACTR1 WNT1 LCN1 SLC52A1 RPGRIP1 HPS1 IFT22 RGS6 ZNF287 GUCY2F
KIR2DS4 IL9R DDX4 ENTREP2 TMUB2 VPS33A SCAI KCNC4 STX4 ZBTB48 CSDC2 FABP2 KCNA10 KCNQ2 TPST2 CAMK1G TMPRSS2 SOX30 RCVRN IFNA10 NCDN GRID2 VPS37C TNFSF12 ZNF132

Decreased expression (1000):
DDIT4, C1QBP, PSMG1, UBE3C, UQCR10, SDHB, CDC20, TIMM9, ASCC3, UBE2C, FABP5, CCNB2, AKT1, MYC, IARS2, RUVBL1, PARP1, MSMO1, PFN1, PLK1, PGM1, CDK4, KIF20A, DCK, CDC25B,
CCNA2, EZH2, PCBD1, RPN1, TKT, MRPL12, MRPL3, HSPD1, TAC4, ANXA7, PUF60, NIPSNAP1, MRPS16, MCM3, HDAC2, MNAT1, HSPA8, POLE2, TOP2A, NCK2, ANXA2, STUB1, NUP205, ENOPH1, MRPL19,
MPZL1, KIF14, PRKDC, ANAPC1, ADI1, CAB39, CDK1, LBR, TARBP1, NNT, ABCE1, OXA1L, ETFB, POLR1A, INPP4B, LYPLA1, AURKA, TGFBR2, DLGAP5, CDK7, ELAVL1, SLIRP, IARS1, HSD17B10, BACE2,
CCT5, CLOCK, SLC35F2, HEATR1, HSPE1, PAXIP1, MRPS7, TFB1M, DNAJC5, IPO7, NCAPG2, TCERG1, EPRS1, OXCT1, TACC3, MTHFD1, TSPAN3, AFG3L2, TRIP13, TPX2, AMDHD2, ACOD1, EIF4EBP1, JPT1, TLCD3A,
EBNA1BP2, WDR12, CCT6A, PBK, IMPDH2, ANP32B, ACY1, BIRC5, SSBP1, STMN1, GPD1L, HNRNPDL, ELOVL6, TMX1, PYGL, GOLPH3, KDM1A, CCT7, PFAS, CLTC, GADD45GIP1, EPB41L2, FXYD5, TSEN2, ATP5PO,
NHP2, NME4, HNRNPA2B1, RUVBL2, BCL7B, ANKRD17, IMMT, LDHD, LOC112694756, CHEK2, PITRM1, SYPL1, ECD, CDKN3, PCMT1, TIMM13, MRPS2, MTHFD2, SNRPE, UTP20, RNPS1, CENPA, MAPKAPK3, PRC1, NDUFB6,
TRIM28, PYCR1, ASF1B, TFB2M, RAN, CNDP2, HNRNPAB, OLA1, MTIF2, TTK, CD58, ASPM, DUS1L, MELK, TMED10, FDFT1, ANO10, GTF2E2, HACD2, WDR1, BZW1, MAD2L1, CRTAP, COX10, AXIN1,
NCAPH, CSK, PLS1, DCPS, PRPSAP1, PRELID3B, PRMT3, VDAC1, UQCRC1, PEBP1, DEPDC1, SRMS, LPGAT1, CAPRIN1, SNRPA, SRSF2, SEC61A1, ALDH18A1, PUS1, TSPAN4, NDUFB2, DCTD, CNOT7, CCNC, UBE2S,
GFUS, CARM1, LSM7, NPR2, CSE1L, MCTS1, TSPAN14, CD320, PRPF8, HPRT1, PRMT1, PUM2, KRT14, S100A6, SUV39H1, DYNC1H1, CSTF3, PPP1R14B, POLR3K, ERH, CTDNEP1, IMPDH1, SIGMAR1, GINS2, SLC25A2,
HSPB1, GMDS, HNRNPM, MT2A, LDHA, TOMM22, CDCA3, APPL1, RBMX, YARS1, MRPL58, CCT4, PHGDH, CKAP5, SMARCA4, PRMT5, HNRNPF, ABCF3, MRPL23, PTBP1, DDX54, PPA2, PAFAH1B3, LSM8, CS,
COQ3, TDP1, SEC23A, CDCA4, GTF2A2, COPZ1, EIF6, PTMA, LSM4, RPA3, SNX24, SET, HMGCS1, PIMREG, PTGES3, XPO1, IGF2BP2, ASPSCR1, PUS7, TUBG1, MSN, SIAH2, HAUS4, GRSF1, NOLC1,
COQ2, RPS6KA1, SEH1L, ATP5MC3, PIK3R4, PA2G4, RBM14-RBM4, HSP90AB1, LRBA, NUP85, EML4, NIPSNAP2, NAT10, MRPS30, UCK2, MAPK9, PDCD5, RTRAF, BLMH, PDCD6IP, MAP3K4, PSMA3, HADH, ODAM, TFDP1,
TUFM, DAZAP1, TOMM6, TXNDC5, SRP72, S100A2, CLTA, EIF3B, PPM1G, CCNI, HMMR, GCSH, ACSL3, SKIC8, RBBP4, DONSON, PRDX5, SLC25A5, INSIG1, XPO7, GLB1, SMARCB1, TOP2B, DNAJC9, HJURP,
SRSF9, UBB, KIF2C, MRPL42, NME1, LAMC1, COX5A, PSMB6, CCT3, ARPC1A, CNIH1, GYS1, FER, FPGS, DDX46, NDUFB11, ADGRA3, ATP5F1B, POLR3D, PFKP, XPO6, BLVRA, HNRNPK, RXYLT1, PPP2R3C,
PTPN12, ENO1, NUP43, CUL1, SLK, PMS1, SSR1, COTL1, COASY, PPP2R1A, MEMO1, SLC25A46, AATF, LOC128966597, TBC1D16, ARHGAP10, ACLY, RAD23B, UQCRC2, DCXR, FAM216A, LDLR, SH3D19, CTSC, SMYD2,
SUMF2, CENPX, SUCLG2, SCARB1, KIF23, LANCL2, NIT2, HACD3, ANP32E, SUB1, G3BP1, RPS6KA3, SEPTIN9, ATP5F1C, IMP4, EDF1, RYK, KIAA0586, TBP, SNRPF, WDR43, UQCC1, MTDH, USP13, AGPAT5,
SNRPD2, PHC2, PAICS, VRK1, TRAP1, TMEM43, RPL36AL, RPL36, BOP1, PMPCA, SPAG7, FKBP5, H2AZ1, NELFB, NETO2, LSM2, MGST2, MCM6, UBE2M, HMGB2, APEH, IDH3A, DDX39A, DNM1L, PSMB1,
CANX, TTC19, SPTSSA, KIF4A, CDK6, TOMM20, IGLL1, LRPPRC, PROCR, CBX3, BOLA2B, SEC13, NBAS, HYAL2, KPNA2, PPP1CA, IFITM3, WWTR1, PCBP4, LMNB1, PCDHB16, STOML2, RRM1, C1GALT1C1, IRAK1,
SRPRB, SLC25A3, TARS1, COX17, MBIP, PPA1, ATP1A4, ATP5F1D, SNUPN, ATP6V0E2, PSMD14, NOP16, POLA1, SRP9, MCM5, FXN, IMPA2, C2CD5, HNRNPD, DARS1, AURKB, SF3A1, MARCHF7, RPP40, TMEM243,
TUBB4B, TRAPPC3, NDUFA3, NUP133, CPNE3, NUSAP1, CNBP, GNAI2, SYNCRIP, BUD23, RACGAP1, CARMIL1, MDFIC, NCOA6, SPG21, RHOA, FKBP3, SLC27A5, ERLIN1, DTYMK, SLC6A15, U2SURP, LSM3, CBR3, HARS1,
HINT1, SERPINB1, TMEM267, SELENOT, JMJD6, NPLOC4, RCC1, MRPS35, GRPEL1, IBTK, THOC7, YME1L1, POLR2F, HDDC2, XRCC5, REV3L, MRPL24, GTF3C3, PPRC1, SPAG5, DCTN3, RAI1, TP53, NPM1, PCDHB11,
ARHGAP12, GPSM2, PPP2R2A, SF3B3, MKRN2, DNAAF2, CHAF1B, FASTKD3, PTDSS1, CDC123, MZT2B, HMGB1, BDH1, EIF3E, OAZ1, ELP4, ASXL2, ZBTB11, LAGE3, HNRNPA3, DBF4, AKAP11, ENDOG, SLC2A4RG, MCUR1,
ATP5PD, SEMA4D, FARSA, DHCR7, GSTP1, CLINT1, PTPN3, RPN2, BAZ1A, RBM10, MRPS33, PNN, HLA-DRB4, HNRNPUL1, SRSF3, ATF6, PDCD2, SLC25A11, IPO4, EXOSC8, NCBP2, PES1, PDSS1, SERPINB6, GRHPR,
ARID4B, TPM4, CAVIN2, TMOD3, ATP5PF, RMI1, ZWILCH, CHIC2, DKK1, ADGRE5, CPSF6, UCHL5, MRPL17, PSMD8, COL4A2, HSD17B12, UXS1, AIMP2, TBCA, MAK16, POTEF, PDS5A, RNASEH2A, ENTR1, GTPBP6,
CAPNS1, PER1, NPC2, TMED2, WDR83OS, PCNA, PWP2, SLC39A4, SAE1, RAP1GDS1, YES1, CD151, PTTG1, TWF2, SERBP1, NDUFAF4, DHPS, CLIC4, PSRC1, NUCKS1, MED28, NMU, TUBA1B, KDELR2, GLOD4,
USP39, THEM6, TMED3, PCCB, DLAT, TRPC4AP, CABIN1, FASTKD1, AIMP1, PGAM4, SNX5, RALY, UCKL1, OSMR, P2RX5, DKC1, DNAJB1, EMC8, UBP1, TRAPPC12, EIF4E, SKP1, SNRPB, PPP4R1, RBM39,
TMEM33, SUPT16H, GOLGA3, CAPZA2, SH3BGRL3, GTF2H5, DDX10, COPG1, KIF15, IFITM2, GTF2IRD1, DIAPH1, IPO5, FBXO5, POLR2I, DDX1, EXOC5, SEC16A, ATP5F1A, CYTL1, TRH, GTF3A, CALR, POP5, DHRS11,
EIF3CL, USO1, GNL3, DAG1, IFT52, ITGB6, OXSM, ITGAE, CTPS1, RNPEP, UBE2E1, HNRNPR, EGFR, WDR82, ITGA10, COMMD3-BMI1, SPTLC1, CKS1B, COLGALT1, MGAT4B, DENR, NT5DC2, DEK, PARN, GPS1,
BMS1, YWHAB, SLC30A9, PRDX1, PDCD6, GALE, UQCRFS1, MKI67, SNRNP25, AHSA1, LRRC59, SPCS1, IL1RAP, TXNRD1, ACTG1, NCOA4, ACYP1, TBC1D5, ZMYND11, SNRPG, SETD5, GNG10, CCDC59, PARP4, ARL6IP1,
NCKAP1, PHF2, H3-3A, TUBA1C, GSPT1, GPHN, SLC7A1, PXMP2, KRT81, HOXA5, NMD3, CH25H, MAP4K4, DROSHA, PDIA4, GALNT2, SLC25A32, HSP90AA1, HLTF, RPS15, CRYL1, BCR, MAGED1, EHBP1, DMAC2L,
ATP5F1E, SLC22A5, MGA, HDAC1, APOO, UAP1, ARL6IP4, MTX2, SF3B5, FARS2, KIF11, TRMT5, NEK2, CCT8, ASAP1, HIPK3, SMARCC1, CKS2, ECSIT, NDRG3, SSNA1, RPL22, TOMM70, AKAP8, TALDO1,
SUMO4, TMEM185B, RPL35, REV1, GDI2, CBFB, RPS10, YTHDF2, AK4, YWHAE, ESD, IDE, TMCO1, CDK2AP1, GNAS, STN1, S100A4, IFRD2, EPS8, SDHC, FLOT2, SIX1, PRPS2, ACTN1, MYCBP2,
TRA2B, RPS4Y1, DNPH1, RAB5IF, LAPTM4B, CAPN7, SLC41A3, CREG1, TIA1, UXT, MRPS27, ADSL, NDUFAB1, TUBB6, MBNL1, RPL30, MCM10, FN3KRP, UBE2NL, ASAH1, METTL9, TASOR2, MRPS18B, RPS15A, EIF4G1,
IDI1, ATG3, NARS2, CEP55, ARF4, RLIM, KPNA3, SNX17, RPRD1A, BHLHE40, ITGA6, MRPL15, MDH1, TSEN34, RPL9, ALDH1A3, HMGB3, RRP1B, CLUH, HLA-DRB3, PSMB2, SEC61G, SHMT2, PHKB, PCLAF,
CALM2, COL4A1, TIMM23, TAF15, RPS26, PTER, LARS2, SNRNP40, MAT2A, PSMD1, CHPT1, MIA, ATIC, HEATR3, PDHB, TASOR, APEX1, HRAS, SF3A3, CLNS1A, TP53RK, STEAP3, TMPRSS11E, MAPKAP1, NUBPL,
MCRS1, PPIP5K2, CISD1, CLPB, STOM, FIP1L1, CCL21, ECHS1, RWDD1, GART, EIF4A1, SOX15, CASC3, COX7C, DNTTIP2, SORL1, ZDHHC6, NELFCD, LAMB1, NUP54, CTNNAL1, RIOX2, ECPAS, ZNF282, CCDC6,
MAP3K6, RPL41, YAF2, NUP37, NEDD8, GSTK1, NPM3, PDZD8, THRAP3, NDUFS7, MYDGF, NDUFAF3, LARP1, TMEM165, STAU1, SCAP, PCBP1, MTG1, RANBP9, HNRNPU, TBL1XR1, BCLAF1, RPS3A, RPS2, UBE2V2,
SF3A2, EVL, CRYBG1, NAA10, PMF1-BGLAP, PTBP3, XPOT, MPZL2, MTCH2, NAA15, STX10, SLTM, SPC25, ZDHHC24, ERAL1, RMND1, CARS2, POLA2, SUMO2, ADH5, GALNT11, USP14, NHERF1, RPS18, PRKAR1A,
SEC23IP, HSPBP1, NLRP2B, RBM28, IL18, APRT, CCNB1IP1, LRIG1, SSR3, HELZ, COMMD10, DCBLD2, FLNA, PDSS2, TMPO, NECAB3, DYNLL1, NNMT, DCAF6, ETFA, ARL10, ARF1, NDC1, PRNP, EXOSC4,
PITPNB, RPL8, B4GAT1, TSR3, RALB, REPIN1, NTHL1, POLDIP2, NDUFS6, SMC4, NSMAF, SCRIB, REEP5, CD81, PABPC3, TUBB, LARP4B, S100A14, EEF1A1, CALU, MRPS22, MDH2, RPLP0, COX6B1, KIF5B

Gene list: CRCGN017_MCF10A.WT.HP_24H:N16
mitomycin c 98.61 um perturbation at 24 h in MCF10A.WT.HP (Carcinogenome)
